PF-3644022
Homo sapiens, Harmonizome dataset LINCS L1000 CMAP Chemical Perturbation Consensus Signatures

Set type: small molecule perturbation
Association: gene-small molecule associations by differential expression of gene following small molecule perturbation
Measurement: gene expression by L1000 assay

Increased expression (2):
- RPS4Y1 (ribosomal protein S4 Y-linked 1)
- TCTA (T cell leukemia translocation altered)

Decreased expression (3):
- SNAP25 (synaptosome associated protein 25)
- ABHD6 (abhydrolase domain containing 6, acylglycerol lipase)
- TIPARP (TCDD inducible poly(ADP-ribose) polymerase)
